Set: A549 MLN8054 100NM 72H
Species: Homo sapiens
Database: Enrichr library Sciplex Drug Perturbation Signatures 2025
Set type: genes differentially expressed after treatment with a drug or compound
Resource: https://jaspar.elixir.no/

Up-regulated or higher (500):
CRK, FHIT, CYP24A1, EPHX1, MBNL1, ANK3, CBR4, USP49, CKAP5, SERPINB1, ALDH3B1, RRM2B, PARN, RUNX1, CD55, RNF213, SFTPA2, PPP6R2, CADM1, GCNT3, CFH, STEAP2, ABCC4, NCOA6, PTPRF,
HSD17B14, RPS27L, SRGAP1, AAK1, TNFRSF10B, COL4A3, TRIML2, PHKB, SERINC5, SLC67A1, PITPNM2, PIBF1, TCP11L1, AXL, ATP2A2, ABLIM1, VWA8, RBM47, GNAI1, FOXK1, LRRC41, PCCA, NBR1, CEP85L, RAB1A,
TTC6, RNF19A, RRBP1, PLCD3, BTBD9, MRTFA, MATN2, CHST11, PPP4R3A, KLHL5, NEDD4L, TIPARP, FILIP1, HIF1A, TSG101, TMEM131, MGRN1, B2M, EPAS1, RALGPS2, SERPINE1, SKIL, TRAM1, ATXN10, ASTN2,
PCNP, LRMDA, GPATCH2, ARFGEF1, SDCCAG8, NPTN, UBAP1, ATG14, PSME4, ACER2, WSB1, COQ10B, PFKFB3, RHOQ, CPNE8, NR5A2, SETD7, RICTOR, DNMT3A, DUSP16, GRIN2B, SVEP1, APP, GLIS3, RAB11FIP1,
BCL2L1, SIPA1L3, RBFOX3, RIN2, VPS13C, MYOF, LPP, INPP4A, ARHGAP9, FBXL20, MBD5, FAM13B, CHGB, COL4A5, MAML2, ZSWIM5, MFGE8, NFAT5, SH3PXD2B, BABAM2, HOMER2, TNS3, NAMPT, ABTB3, IRAK2,
FCGBP, DDB2, IGF1R, RPS19, NBEAL1, CA12, AFF4, ABCA12, CPA6, SLC7A5, ARF4, PDE10A, SPACA6, PARD3B, GPRC5A, RPS6KA3, ROCK2, SLC35F3, TNKS2, WWC1, TPCN1, INPP4B, PCDHB16, VCAN, TIGAR,
CCAR1, TLE1, UVRAG, RIPK4, CDR2, AMIGO2, NBEA, LITAF, METTL8, DENND4A, LRCH3, PRICKLE2, TP63, EVA1C, VPS53, ALDH3A1, CHD9, ITGA3, STRN, ABCA1, UNC5D, PCYOX1, LOC102724023, MNAT1, HDAC8,
TSPAN15, USP36, DRAM1, PPP1R12B, SPATA7, PLD5, NR4A3, GDF15, SLC7A11, HSPG2, RGS17, HNF1A, PTPRM, AHI1, GSK3B, PTTG1IP, NTN4, SMAD3, VOPP1, CPEB2, ZSWIM6, IGFBP3, CTSL, RBMS1, NIBAN2,
MFHAS1, PRKCE, MAGI2, HMGCS1, PIK3R1, ARL4C, CYTH3, CTSF, CAMK1D, DUSP5, COL4A6, CCDC80, GSR, HSPA4L, CTSD, NR3C1, WDFY2, NEK7, ZFHX3, SFT2D2, TMEM106B, MDM2, ZNF217, NUAK2, RAI14,
NFE2L2, IL6ST, KIAA0319, DHX32, CLIP4, PRAG1, HKDC1, ANKRD6, CNTN1, UBR3, ALCAM, ABCC1, CYFIP2, SYAP1, CPPED1, TM7SF3, MIER1, IMMP2L, CLU, ABCC3, MTM1, STK38, UGCG, MVB12B, USP9X,
NFATC3, SCARB2, PGAP1, HAVCR1, PTGR1, DOCK1, GCNT2, SLC35F5, ORAI2, ITGB5, MAML3, NUP98, TNFSF15, TGFB2, HEATR5A, SMURF1, EPS8, WWP1, TMCO1, SYT17, FGFR1, SEC31A, MEIS2, MRPS27, CDPF1,
EGR1, ARID4B, EXOC6B, SLC25A16, IKBIP, MSRB3, FAM168A, ALDH1A1, SCAF1, TSC22D2, MLPH, PDK4, PPM1D, CCND3, RUSC2, RHCG, DOCK4, ZBTB11, SUSD1, SLMAP, B4GALT1, APLP2, FAM107B, TNFRSF21, GRN,
IQCJ-SCHIP1, SOS2, CTSS, CYP3A5, RBMS2, CPEB4, ATAD1, ZHX2, DENND4C, BICC1, ATOSA, UBE2H, PHLDA3, BBS4, RAB10, ZDHHC9, TPM4, MGLL, NUBPL, FAM227A, TMEM117, NGLY1, GBE1, BCAS1, DENND5B,
ATG10, FRMD5, ASCC3, TXNRD1, C5, ACSL3, TMOD3, XPNPEP3, BAX, NUMB, NRG1, PM20D1, NRCAM, PLEKHG2, PPP2R5C, TMC7, SOX4, PTEN, DIP2C, FDXR, FBXW7, MZF1, GABARAPL1, C1D, CEMIP2,
EHBP1, FAM168B, NUAK1, ZBTB20, ASAP1, NT5C2, PRMT9, FMNL2, KYNU, LRP10, GCLM, TTC19, IGSF1, PEDS1, FN1, PLPP3, ZMAT4, AKT3, ADGRA3, SUMF2, FNDC3B, DHRS3, TM4SF20, ADAMTS7, POLH,
EPS8L2, MICALL1, WWP2, CDH4, RDX, EML2, TBC1D5, SYT1, SIAE, RNF115, ITGB1, PELI2, SPPL3, RALGAPA1, LAMB1, NDRG1, SHANK2, ANKRD33B, CYRIB, MAP3K8, CSNK1G1, TMEM135, RARRES1, TP53I3, NEB,
ARL15, PLCB1, GCC2, SULF2, AUTS2, TTC7A, ARHGAP5, TENM3, LSAMP, SLC23A1, FOSB, SIL1, RGS20, AMBRA1, SVIL, TSKU, IGFBP4, MYO1B, NCOA7, LMCD1, ERRFI1, IRF2BP2, LYST, MAFF, NLGN4Y,
LGALS3BP, NR1D2, MEGF8, MEGF9, ANXA4, WDR7, CYSTM1, ARHGAP18, ETFA, MSI2, RND3, OSBPL9, ALPK2, VTN, CEP120, FRMD8, FOSL1, TANC2, GALNT1, SLC20A2, LGALS12, SLK, KCMF1, SPATA18, BNIP3L,
EBF1, TTYH3, PTP4A1, DENND11, MAP7, NEDD9, PANK3, STX16, FBXO22, IFFO2, XPR1, ZNF532, TNFAIP8, SYNE1, RIOK3, SLC25A26, PLOD2, ABHD2, ARHGAP32, SAMD4A, LDLRAD4, USP22, SPECC1, ZFYVE16, CYB5D2,
UQCC1, MAP2K6, EPHB2, ERC2, ZNF331, FBXO11, EGFR, ZNF704, PTBP3, PAPPA, MAP1B, TMEM184B, PKD1L2, KLF3, ZMAT3, TGFBI, PDXK, IL18, PDE8B, STAT3, GPCPD1, MAST4, CFAP44, MAP4K4, PPFIBP1

Down-regulated or lower (500):
ABCC2 ACACA ACTN4 ACTR2 ACTR3 ADCY8 AGFG1 AGO2 AGR2 AKAP12 AKR1B1 AKR1B10 AKR1C1 AKR1C2 AKR1C3 ANAPC5 ANKRD17 ANLN ANP32A ANP32B ANXA1 ANXA2 AOPEP API5 ARHGAP11B
ARHGAP26 ARTN ASH1L ASPM ATAD2 ATL2 ATP1B1 ATP1B3 ATP5MC1 AVL9 BCAS3 BICD1 BIRC6 BRCA1 BRD4 BRI3BP BSG BZW2 CACNA2D1 CADM2 CAMK2D CAMKMT CANX CAPNS1 CASP8AP2
CATSPERB CBFA2T2 CBX3 CBX5 CCDC138 CCDC88A CCNI CCT3 CCT4 CCT5 CD320 CD99L2 CDC25C CDC27 CDC42BPB CDC42EP4 CDK12 CEACAM6 CELF1 CENPB CENPE CENPF CENPK CENPP CEP170
CKS2 CLASP1 CLIP2 CLPTM1 CMSS1 CNNM2 CNTNAP3B COL4A4 COMMD1 COMMD10 COX8A CRTC3 CSGALNACT1 CSNK2A2 CTBP2 CTPS1 CUEDC1 CUL3 CYB5B CYP2S1 DDX56 DENND1A DGKD DHDDS DIAPH3
DLGAP4 DTNB ECT2 EDF1 EFNA5 EIF2S2 EIF3A EIF3B EIF3L EIF4A1 EIF4G1 EIF5AL1 ELF2 ELP4 EML4 EMP2 ENO1 ENSA EP300 EPB41L1 EXT1 EZH2 EZR FADS2 FAF1
FANCA FANCI FANCL FBXL17 FCHSD2 FDPS FGA FGG FLNA FNBP4 FOXK2 FOXP1 FTL GAPDH GATAD2B GCLC GCN1 GDNF GEN1 GIGYF2 GINS1 GMDS GNB1 GNPDA1 GON4L
GPHN GPX2 GRAMD1B GRB2 GSPT1 HACD2 HACD3 HEATR1 HECTD1 HM13 HNRNPA2B1 HNRNPC HNRNPR HNRNPU HNRNPUL1 HSP90AA1 HSP90AB1 HSP90B1 HSPD1 IGBP1 IGF2BP3 IGSF11 ILRUN IPO7 IPO9
IQCB1 IQGAP1 ITPR2 JMJD1C JPT1 KANSL1 KDELR1 KHDC4 KHSRP KIAA1549 KIAA1958 KIF14 KIF18B KLF12 KLF5 KMT2C KNTC1 KPNB1 KRT18 KRT7 KRT8 KRT81 LARGE1 LARP1 LARP4B
LDHA LDLR LETMD1 LGR4 LIN52 LLGL2 LOC112694756 LPGAT1 LPIN1 LRIF1 LRPPRC LRRFIP1 LUC7L3 LYPLA1 MACROD2 MAP3K20 MAP3K21 MARK3 MBTPS1 MCM4 MCM8 MCPH1 MED13L MED27 METTL16
MKI67 MKLN1 MORF4L1 MPP3 MPRIP MRPL13 MSH2 MSH3 MTDH MTHFD1 MTHFD2 MTUS1 MUC5AC MUC5B MUSK MYCBP2 MYO19 MYO1D MYO1E NAP1L1 NBAS NCAPD2 NCAPD3 NCAPG NCKAP1
NCOA3 NCOR1 NCOR2 NFIA NFIB NLN NOP58 NPAS2 NPLOC4 NPM1 NQO1 NRDC NUFIP2 NUP160 OPHN1 OSBPL8 OSMR P3H4 P4HB PA2G4 PABPC1 PAFAH1B1 PANK2 PAPOLA PAPSS2
PARD3 PARP4 PBX1 PCDH9 PCMT1 PDE4B PDE8A PDIA6 PDLIM5 PEAK1 PFN1 PHACTR4 PHB2 PHC3 PHGDH PIK3CB PITPNA PKM PLD3 PLPP1 PMM2 POLA1 POLK POLR2A PON2
POU2F1 PPIB PPIG PPM1G PPP1R13B PPP2R5A PPP2R5E PPP3CC PPP6R3 PRC1 PRDX1 PRELID2 PRKAR2A PRKCA PRKD2 PRKDC PRMT3 PRPF8 PRR11 PRRC2B PRRC2C PSD3 PSMA4 PSMA7 PSMB3
PSMD8 PTBP1 PTGES3 PTK2 PTMA PTMS PTP4A2 PUM3 PUS7 RABGAP1L RACK1 RALGAPA2 RBFOX2 RBL1 RBM15 RBM26 RBM6 RECQL REEP3 RFWD3 RGS3 RHOA RNF217 ROBO1 RPH3AL
RPL18 RPL19 RPL23A RPL3 RPL32 RPL35 RPL37 RPL37A RPL38 RPL39 RPL7 RPL8 RPLP1 RPLP2 RPS12 RPS14 RPS16 RPS17 RPS2 RPS21 RPS27 RPS3 RPS5 RPS6 RPS7
RPS8 RSL1D1 RSL24D1 RSRC2 RTN3 RUFY1 S100A10 S100A6 SAP130 SBF2 SCD SEC23IP SEMA3C SEPTIN6 SEPTIN9 SERBP1 SET SETBP1 SETD5 SF3B3 SFI1 SHLD2 SIK3 SLC12A2 SLC1A5
SLC25A2 SLC25A37 SLC39A14 SLC3A2 SLTM SMARCC1 SMC4 SMCHD1 SMIM44 SMOX SND1 SNRPA SPIRE1 SPPL2A SRBD1 SREBF1 SREBF2 ST3GAL2 ST6GAL2 STK24 SUPT16H SUPT6H SUZ12 SYNRG TAF15
TANGO6 TAOK3 TASOR2 TBL1X TBX18 TCF7L2 TENT2 TESC TET3 TFDP2 THSD7A TJP1 TK1 TKT TMBIM6 TMED3 TMEM120B TMEM230 TMSB10 TMSB4X TNFRSF1A TNRC18 TNRC6A TOP2A TOPBP1
TP53 TPD52 TPI1 TPR TPX2 TRPC4AP TTC28 TTC3 TUBA1B TUBA1C TUBB TUBB4B UACA UBA2 UBA52 UBE2G1 UBE2O UBE2R2 UBE2Z UBL4A UBR5 UBXN4 UCK2 UGDH UNK
USP15 USP34 VDAC2 VEZT VGLL4 VIM VPS13B VPS72 WDR20 WDR43 WDR62 WWC2 WWOX WWTR1 XPO1 YME1L1 YWHAE YWHAG YWHAQ ZFAND3 ZFR ZNF148 ZNF638 ZNF652 ZNRF1
